BCB000038-7516
Homo sapiens, Harmonizome dataset CMAP Signatures of Differentially Expressed Genes for Small Molecules

Set type: small molecule perturbation
Association: gene-small molecule associations by differential expression of gene following small molecule perturbation
Measurement: gene expression by microarray

Increased expression (99):
ABCC3, ACBD4, ACOX2, ACRV1, AK2, ALOXE3, ALPK1, AMPD1, ANGEL2, ARHGAP11A, CA14, CALML5, CDH8, CDK3, CHST10, CIDEC, CLSPN, CTSV, CYP27B1, DDR1-DT, DGCR11, DNAJC8, DRD1, DSC3, EPHA2,
ERN2, FBXO2, FMO5, FOXI1, FYB1, FZR1, GPC4, HAAO, HDAC11, HLA-DPA1, HOXA11, IFI30, IFNAR1, IFT54, IL11, INSR, IQCC, ITGA6, JMJD4, KCNAB2, KIF5C, KLF4, KLF6, KREMEN2, LTBP4,
LZTFL1, MRPL44, MSL3, MTSS2, MYO1B, NFE2L3, NFKBIE, NLRX1, OASL, OXT, PAIP2B, PBX2, PHAF1, PIK3IP1, PIM2, PIP4K2B, POT1, PPARD, PPP2R3A, PSMD9, PTHLH, RAB3D, RARS1, RIC3, RND2,
RPL10, RRP1B, SBNO2, SGCG, SLC52A1, SLC6A2, SMAD5, SMG7-AS1, SOX15, SPAG8, SPINK5, SRC, STK24, TBL1X, TBXT, TCF4, TICAM1, TRPM4, ULK2, UNC5B, WNK1, ZFHX4, ZNF35, ZNF862

Decreased expression (95):
- LAMP5 (lysosome associated membrane protein 5)
- CCDC88C (coiled-coil and HOOK domain protein 88C)
- PLD2 (phospholipase D2)
- FANCE (FA complementation group E)
- PPP1R9A (protein phosphatase 1 regulatory subunit 9A)
- SMG1 (SMG1 nonsense mediated mRNA decay associated PI3K related kinase)
- KIF13B (kinesin family member 13B)
- SCYL2 (SCY1 like pseudokinase 2)
- PCBP3 (poly(rC) binding protein 3)
- ROM1 (retinal outer segment membrane protein 1)
- RPRM (reprimo, TP53 dependent G2 arrest mediator homolog)
- RWDD3 (RWD domain containing 3)
- AGAP1 (ArfGAP with GTPase domain, ankyrin repeat and PH domain 1)
- MTMR11 (myotubularin related protein 11)
- CABYR (calcium binding tyrosine phosphorylation regulated)
- TBC1D17 (TBC1 domain family member 17)
- ZC3H12A (zinc finger CCCH-type containing 12A)
- KMT5A (lysine methyltransferase 5A)
- GFPT2 (glutamine--fructose-6-phosphate transaminase 2)
- GPRIN2 (G protein regulated inducer of neurite outgrowth 2)
- TTLL1 (TTL family tubulin polyglutamylase complex subunit L1)
- EFNA3 (ephrin A3)
- RPGR (retinitis pigmentosa GTPase regulator)
- YJU2 (YJU2 splicing factor homolog)
- FAP (fibroblast activation protein alpha)
- CEMIP2 (cell migration inducing hyaluronidase 2)
- LNPEP (leucyl and cystinyl aminopeptidase)
- MFAP2 (microfibril associated protein 2)
- ZNF76 (zinc finger protein 76)
- RSF1 (remodeling and spacing factor 1)
- PTPRU (protein tyrosine phosphatase receptor type U)
- HS1BP3 (HCLS1 binding protein 3)
- FGD1 (FYVE, RhoGEF and PH domain containing 1)
- GIN1 (gypsy retrotransposon integrase 1)
- GNG3 (G protein subunit gamma 3)
- ZNF446 (zinc finger protein 446)
- LTC4S (leukotriene C4 synthase)
- ARHGAP45 (Rho GTPase activating protein 45)
- PLCD1 (phospholipase C delta 1)
- TMEM38B (transmembrane protein 38B)
- SLC17A5 (solute carrier family 17 member 5)
- RNF19A (ring finger protein 19A, RBR E3 ubiquitin protein ligase)
- MT3 (metallothionein 3)
- DHX57 (DExH-box helicase 57)
- PCNX4 (pecanex 4)
- KCTD7 (potassium channel tetramerization domain containing 7)
- ZMAT3 (zinc finger matrin-type 3)
- HOXC5 (homeobox C5)
- PIK3R2 (phosphoinositide-3-kinase regulatory subunit 2)
- AZI2 (5-azacytidine induced 2)
- ZNF586 (zinc finger protein 586)
- KLK8 (kallikrein related peptidase 8)
- BEGAIN (brain enriched guanylate kinase associated)
- CSTA (cystatin A)
- TMPRSS4 (transmembrane serine protease 4)
- PREX2 (phosphatidylinositol-3,4,5-trisphosphate dependent Rac exchange factor 2)
- DCAF13 (DDB1 and CUL4 associated factor 13)
- CDKL3 (cyclin dependent kinase like 3)
- KIF5A (kinesin family member 5A)
- RAB3A (RAB3A, member RAS oncogene family)
- NHERF2 (NHERF family PDZ scaffold protein 2)
- COCH (cochlin)
- IFT56 (intraflagellar transport 56)
- KRT15 (keratin 15)
- SNAPC2 (small nuclear RNA activating complex polypeptide 2)
- TBC1D2 (TBC1 domain family member 2)
- BRAF (B-Raf proto-oncogene, serine/threonine kinase)
- OCA2 (OCA2 melanosomal transmembrane protein)
- PKD2L1 (polycystin 2 like 1, transient receptor potential cation channel)
- ZFP30 (ZFP30 zinc finger protein)
- RFX7 (regulatory factor X7)
- RASAL1 (RAS protein activator like 1)
- PTPRM (protein tyrosine phosphatase receptor type M)
- STRA6 (signaling receptor and transporter of retinol STRA6)
- TCTN2 (tectonic family member 2)
- CEP72 (centrosomal protein 72)
- CLDND1 (claudin domain containing 1)
- BRIX1 (biogenesis of ribosomes BRX1)
- HROB (homologous recombination factor with OB-fold)
- KLHL25 (kelch like family member 25)
- WLS (Wnt ligand secretion mediator)
- MYO1E (myosin IE)
- CCDC186 (coiled-coil domain containing 186)
- DHX8 (DEAH-box helicase 8)
- LOC257152
- DYNC2H1 (dynein cytoplasmic 2 heavy chain 1)
- ZNF254 (zinc finger protein 254)
- H4C3 (H4 clustered histone 3)
- F8 (coagulation factor VIII)
- PLEKHA6 (pleckstrin homology domain containing A6)
- REPS2 (RALBP1 associated Eps domain containing 2)
- SAA4 (serum amyloid A4, constitutive)
- CAMK1 (calcium/calmodulin dependent protein kinase I)
- IRF2BP1 (interferon regulatory factor 2 binding protein 1)
- CD82 (CD82 molecule)
